# PRKG1

Organism: Homo sapiens
Source: Harmonizome dataset LINCS L1000 CMAP CRISPR Knockout Consensus Signatures
Set type: gene perturbation
Association: gene-gene associations by differential expression of gene A following perturbation of gene B
Measurement: gene expression by L1000 assay

protein kinase, cGMP-dependent, type I. Mammals have three different isoforms of cyclic GMP-dependent protein kinase (Ialpha, Ibeta, and II). These PRKG isoforms act as key mediators of the nitric oxide/cGMP signaling pathway and are important components of many signal transduction processes in diverse cell types. This PRKG1 gene on human chromosome 10 encodes the soluble Ialpha and Ibeta isoforms of PRKG by alternative transcript splicing. A separate gene on human chromosome 4, PRKG2, encodes the membrane-bound PRKG isoform II. The PRKG1 proteins play a central role in regulating cardiovascular and neuronal functions in addition to relaxing smooth muscle tone, preventing platelet aggregation, and modulating cell growth. This gene is most strongly expressed in all types of smooth muscle, platelets, cerebellar Purkinje cells, hippocampal neurons, and the lateral amygdala. Isoforms Ialpha and Ibeta have identical cGMP-binding and catalytic domains but differ in their leucine/isoleucine zipper and autoinhibitory sequences and therefore differ in their dimerization substrates and kinase enzyme activity. [provided by RefSeq, Sep 2011] (NCBI Entrez Gene Database, 5592)

Increased expression (250):
TXNDC9 IGFBP2 NAT1 EPCAM KRT18 SPINT2 NVL RHOB KRT19 ISG20 IFI27 IRF7 NEDD9 BGN ISG15 CD9 CCL5 CLEC11A CSTA FXYD3 MYB COG7 CLDN3 STAT1 INHBA
AMH IFIH1 TSPAN1 SCO2 GZMA SH3YL1 CD2 LYZ IRF9 HERC5 RFC5 ICAM2 F2RL1 MX1 CIAO3 GALNT6 IFIT3 DCK VAMP8 IL2RG MNAT1 PYCARD UTP14A AOC1 HPRT1
BIK CXCL9 CD52 SFRP4 CCDC85B KRT15 HSPA2 PSMB9 SYBU PAPSS2 ZNF277 RTP4 CLDN7 CEP15 IFIT1 SNCA NDRG1 CEACAM5 EVI2A SNHG32 TRIB3 DDX60 OASL IL7R SERPINA1
CCN2 H2AC25 BCR HERC6 GCH1 COL10A1 UBE2L6 CDH1 SCNN1A LGALS9 TRIM14 AHCY CAMK2N1 GZMK PPIB CST7 CXCL13 H2AC6 COXFA4L2 SLC44A4 NANS CERS6 EDN1 LAMP3 RBM3
ODC1 BIRC3 ZFAND1 CYP27B1 CALML4 RIGI PLAAT4 LCK CLNS1A USP18 GUCY2C GCA LTB THBS2 HSPA6 TRIM22 AEBP1 AKR7A3 S100A14 IGLL1 RMND1 CD3D DNAJC12 ACAT2 LY75
ATOX1 TGFA SAT1 ISG20L2 SHMT2 MIPEP COMP GPX2 ESRP1 ASMTL GZMB SPINT1 ICA1 PDCD4 HEPH BST2 MDK LSR OAS1 PLEKHF2 ABHD11 CD8A GNLY TYMP APOBEC3G
CMAHP MARCKSL1 ARMCX5 TCEAL9 CASP4 OAS2 XAF1 G3BP1 COL16A1 GALNT3 TFF1 PTPRCAP IFITM1 RLN2 HSD11B2 JUP WFDC2 MSMB NOX4 SMCO4 MRPL23 NAGK PAK1 TNFAIP3 SUGCT
SLAMF7 EAF2 MRPS12 LYL1 RAB25 LIPT1 NUDT4 ATP5MC2 EXOSC5 CRABP2 PKP4 MRPS31 DACH1 MRPS2 GNPTAB ACP5 VIL1 RSL1D1 RXYLT1 TTC39A SMARCD2 FERMT1 SIRT5 PRF1 ATP2A3
EXT1 NIT2 IMPDH2 LGALS13 CCR5 IL32 WT1 MGMT UBE2J1 CRYM NFE2L3 SP110 TBC1D31 DGKZ SIVA1 WARS1 DSCC1 CAMKK2 THBS1 HTATIP2 TCL1A RRBP1 CTSD ADD3 TES
CD27 SDC1 IFI44 PHLDA2 RNF167 LBH CCL19 ACSM3 CKS2 CA12 LEFTY1 KRT8 XCL1 SKIC8 STAP2 APOBEC3B CORO1A RNF43 OCRL CLIC3 PTGER4 XPNPEP1 HSD17B11 CTBP2 SP100

Decreased expression (249):
GNAS FABP7 SYNM LCP1 TNS3 SLC2A5 RHOBTB3 AQP1 BEX1 REEP1 TIMP4 GPM6A DNAJA3 ATP1A2 SCD5 C3 SOX11 FABP4 RDX ZIC1 CAV1 F13A1 FHL1 DMD SLC1A3
SNX7 LAMC1 PMP22 CHGB TCN1 HSPB8 MET MGLL MSX1 DPYSL3 CADM1 SRC PDZRN3 NIBAN1 GRIA2 DDX21 SETBP1 GATM FSTL1 ACTC1 DDR2 FERMT2 HACD1 SLC35G2 SORBS1
TIMP3 CD99 RTN4 ABCA8 PLP1 MTCL1 GPX3 DNAJB6 VSIG4 SC5D SMARCA1 IL13RA2 RBPMS COL15A1 TSC22D2 MAN2A1 TFPI STON1 MCUR1 NRN1 CDK2AP1 CRYAB DPP8 ACKR3 PFKFB3
DDX17 CTNND2 PDGFD OSMR ADAMTS5 ANKRD10 GOLGA8A RTN2 SSPN AHNAK MAPK6 DES S100B PPP1R3C SHOX2 EHBP1 TENT5A CD163 TNC DYNLL1 PNISR ATP2A2 NELL1 PLA2G2A AKR1B10
KCND3 SERPINB8 MPRIP ZEB1 FADS1 NLGN4X NEAT1 SELENOP SLN CTSG SFRP1 MFAP5 VCL TMEM255A ASPH ADGRL3 TGFBR3 HSD17B2 KANK2 GFPT2 JAM2 MEOX2 COL6A1 PMP2 ENAH
YTHDF1 GAP43 SCRG1 MAP7 C1S RBMS1 CALD1 GYG2 MYBPC1 OLFML2A QKI MAP1B ELOVL5 APLP2 FNBP1 ARHGEF12 HPGD DAPK1 CCL2 ALOX5AP ACSL1 COLEC12 FOXF1 CASQ2 POPDC3
NOVA1 ITGA6 DCHS1 PITX3 MAGEA3 CNR1 SPTBN1 MPDZ MEIS2 EMP1 ZBTB18 CLCN3 GNG11 ATP2B4 FZD7 PDE4DIP PAX6 MFHAS1 SEMA6A IRS2 NAMPT TRIM9 GAS1 CD14 FCGBP
TNPO1 NNT SPINK1 GPRC5B BAG2 STC1 CD36 PCSK1 PLSCR4 ZNF512B L1CAM CTSZ BNIP3 CDH2 LTF PLIN1 FXYD1 PHACTR2 ITGB2 GTF2H2B KANK1 ITGA7 ACTB NOTCH2NLA ANK2
AKR1C2 PBX1 NCOR2 OPHN1 GPATCH8 SLC75A1 MAP4K4 WWTR1 DCBLD2 EEF1A2 PLTP GABRE SYNC ZNF106 CACNA1A RNPS1 ADAM10 MT1M SLCO1B3 LIMCH1 SPRY1 PALMD HLTF NRCAM TNIK
HMBOX1 PLOD2 TACC1 TNFAIP2 NIT1 MS4A4A PXMP2 KIAA0232 CYP1A2 DAAM2 AHCYL1 USP33 ADIPOQ SRPX KPNA6 UBE4A ENTREP1 DKK1 JAKMIP2 COL4A1 NID1 MPPED2 SLC7A5 ASAP1

Link: https://ncbi.nlm.nih.gov/gene/5592
